Organism: Homo sapiens
Source: Enrichr library LINCS L1000 Chem Pert
Set type: genes differentially expressed after treatment with a drug or compound
Resource: https://clue.io/

Up-regulated or higher (76):
AASS, ACP1, ADH5, AGO2, ALDH3B1, AMT, AMZ2, ANXA2P1, APOOL, ARHGAP28, BATF, BAX, BCR, C14orf93, C2orf68, C6orf62, CA12, CASKIN2, CCDC144A, CCL18, CCL25, CDC25B, CDC45, CDHR1, CEP135,
CEP97, CLCN7, COL1A1, CPS1, CRYGB, CRYGC, CTRB2, DCAF11, DDX52, DHX9, DICER1, DMAC2, DNAH9, DNAI2, DRD1, DSG2, EP400, EPS8, ERLIN1, EYA1, FLT1, FN1, GBE1, HCG4B, HSP90B1,
IGHM, ITGB3, KANSL1L, KNL1, LOXL1, MELK, MNAT1, NOTCH1, NPBWR2, NR2F6, PHGDH, PHKB, PLS1, PMP22, PMPCA, PNLIPRP2, PTK2B, PTMA, RARB, RITA1, RPA2, SMC1A, SMNDC1, SORBS3, ST3GAL6,
ZNF586

Down-regulated or lower (27):
ANXA11, ATF1, BTBD7, CALD1, CDK7, DRAM1, DTNA, DTX2, FXYD7, H2BC8, HNRNPH3, HTR3A, ID3, ID4, ITIH4, ITM2B, KCNJ12, KIF18B, LBP, LHFPL6, MAPKAPK2, P2RY2, PAIP1, PDE4DIP, RABEPK,
SMYD3, STAT5B

Gene list: CPC003 PC3 6H-suloctidil-10.0
